Flutamide_NCI-H1573
Homo sapiens, Harmonizome dataset Tahoe Therapeutics Tahoe 100M Perturbation Atlas

Flutamide perturbation in NCI-H1573 cell line (Tahoe Therapeutics)

Set type: drug perturbation
Association: gene-drug perturbation associations by differential expression of gene following drug perturbation
Measurement: gene expression by RNA-seq

Increased expression (100):
GAPDH, ERO1A, FTH1, NDRG1, LAMC2, PTGS2, SPAG9, NAMPT, PHLDA1, AGO2, ELL2, ARRDC3, CES1, MCL1, CYP24A1, MKI67, MT2A, NGLY1, SLC25A37, FAM13A, ELF3, FRY, STC1, RABGEF1, EEF2,
NPC1, NR4A2, SLTM, CAMTA1, LAMB3, SOD2, UBC, HOOK2, TMEM165, LAMA4, ANKRD12, BNIP3L, EGR1, TPT1, FHIP1A, RBPJ, KIAA1217, WDR45B, ATP13A3, MCTP1, ITGA2, SEMA3C, EIF1, RUNX1, PTPN12,
ROBO1, GPATCH2L, STAT1, JMJD1C, MXI1, RAP1B, DSCAM, EP300, FNIP1, DTNA, MINDY2, RPS6KA3, LRCH3, KCMF1, VEZT, UBE2D3, ARL5B, RICTOR, YEATS2, BLZF1, ARGLU1, CSNK1E, SLC35F5, BIRC3, CSNK1A1,
NSUN6, ABTB2, EYA2, SEC31A, ZBTB20, KMT2E, REL, PLAUR, PPFIA1, CRKL, SEMA4B, ADAM17, CCNH, CDKN2A, HLA-B, CPEB2, F11R, SYAP1, SEPTIN2, HILPDA, TNFAIP8, ARL6IP1, MYO1B, RAP2B, MARF1

Decreased expression (100):
- ASPH (aspartate beta-hydroxylase)
- THSD4 (thrombospondin type 1 domain containing 4)
- PTPRM (protein tyrosine phosphatase receptor type M)
- CAV1 (caveolin 1)
- EGFR (epidermal growth factor receptor)
- HSP90B1 (heat shock protein 90 beta family member 1)
- MYOF (myoferlin)
- GRAMD1B (GRAM domain containing 1B)
- TXNRD1 (thioredoxin reductase 1)
- SCEL (sciellin)
- SHANK2 (SH3 and multiple ankyrin repeat domains 2)
- TMSB10 (thymosin beta 10)
- AHNAK (AHNAK nucleoprotein)
- HSPA5 (heat shock protein family A (Hsp70) member 5)
- LMO7 (LIM domain 7)
- CEACAM6 (CEA cell adhesion molecule 6)
- MAML3 (mastermind like transcriptional coactivator 3)
- SLC7A11 (solute carrier family 7 member 11)
- PDE4D (phosphodiesterase 4D)
- KRT7 (keratin 7)
- HSP90AA1 (heat shock protein 90 alpha family class A member 1)
- RIMS2 (regulating synaptic membrane exocytosis 2)
- AGAP1 (ArfGAP with GTPase domain, ankyrin repeat and PH domain 1)
- PDLIM5 (PDZ and LIM domain 5)
- FNDC3B (fibronectin type III domain containing 3B)
- INTS6 (integrator complex subunit 6)
- CUX1 (cut like homeobox 1)
- TBC1D8 (TBC1 domain family member 8)
- H1-0 (H1.0 linker histone)
- GCLC (glutamate-cysteine ligase catalytic subunit)
- ACTG1 (actin gamma 1)
- ANKRD11 (ankyrin repeat domain 11)
- CCND1 (cyclin D1)
- PKM (pyruvate kinase M1/2)
- FLNB (filamin B)
- HNRNPA2B1 (heterogeneous nuclear ribonucleoprotein A2/B1)
- CMIP (c-Maf inducing protein)
- PM20D1 (peptidase M20 domain containing 1)
- SMYD3 (SET and MYND domain containing 3)
- EIF4G3 (eukaryotic translation initiation factor 4 gamma 3)
- NHS (NHS actin remodeling regulator)
- HERC4 (HECT and RLD domain containing E3 ubiquitin protein ligase 4)
- ITGB1 (integrin subunit beta 1)
- IMMP2L (inner mitochondrial membrane peptidase subunit 2)
- PHLDB2 (pleckstrin homology like domain family B member 2)
- TNS3 (tensin 3)
- FOXP1 (forkhead box P1)
- BRIP1 (BRCA1 interacting DNA helicase 1)
- LRBA (LPS responsive beige-like anchor protein)
- PTMA (prothymosin alpha)
- ASAP1 (ArfGAP with SH3 domain, ankyrin repeat and PH domain 1)
- UGDH (UDP-glucose 6-dehydrogenase)
- IGFBP5 (insulin like growth factor binding protein 5)
- PATJ (PATJ crumbs cell polarity complex component)
- NPAS2 (neuronal PAS domain protein 2)
- TAS2R14 (taste 2 receptor member 14)
- SRGAP1 (SLIT-ROBO Rho GTPase activating protein 1)
- IGF1R (insulin like growth factor 1 receptor)
- RABGAP1L (RAB GTPase activating protein 1 like)
- UGGT2 (UDP-glucose glycoprotein glucosyltransferase 2)
- PRKCA (protein kinase C alpha)
- KRT8 (keratin 8)
- TBC1D5 (TBC1 domain family member 5)
- LRP12 (LDL receptor related protein 12)
- PARD3 (par-3 family cell polarity regulator)
- LPP (LIM domain containing preferred translocation partner in lipoma)
- KCNMA1 (potassium calcium-activated channel subfamily M alpha 1)
- CTBP2 (C-terminal binding protein 2)
- EHBP1 (EH domain binding protein 1)
- KRT18 (keratin 18)
- LGALS12 (galectin 12)
- PTK2 (protein tyrosine kinase 2)
- SLC38A2 (solute carrier family 38 member 2)
- SMAD3 (SMAD family member 3)
- DOCK9 (dedicator of cytokinesis 9)
- ABCC3 (ATP binding cassette subfamily C member 3)
- RAB10 (RAB10, member RAS oncogene family)
- EFNA5 (ephrin A5)
- TRAPPC9 (trafficking protein particle complex subunit 9)
- SDC1 (syndecan 1)
- AKAP12 (A-kinase anchoring protein 12)
- CDC42BPA (CDC42 binding protein kinase alpha)
- LIMCH1 (LIM and calponin homology domains 1)
- ABCC2 (ATP binding cassette subfamily C member 2)
- RASAL2 (RAS protein activator like 2)
- ARHGAP32 (Rho GTPase activating protein 32)
- ZSWIM6 (zinc finger SWIM-type containing 6)
- TRIO (trio Rho guanine nucleotide exchange factor)
- NAALADL2 (N-acetylated alpha-linked acidic dipeptidase like 2)
- CCSER1 (coiled-coil serine rich protein 1)
- SLC35F3 (solute carrier family 35 member F3)
- MCU (mitochondrial calcium uniporter)
- DST (dystonin)
- POTEF (POTE ankyrin domain family member F)
- TPM4 (tropomyosin 4)
- CANX (calnexin)
- APP (amyloid beta precursor protein)
- ITGA6 (integrin subunit alpha 6)
- PSD3 (pleckstrin and Sec7 domain containing 3)
- ATP2A2 (ATPase sarcoplasmic/endoplasmic reticulum Ca2+ transporting 2)
